COX5B
Homo sapiens, Harmonizome dataset LINCS L1000 CMAP CRISPR Knockout Consensus Signatures

cytochrome c oxidase subunit Vb. Cytochrome C oxidase (COX) is the terminal enzyme of the mitochondrial respiratory chain. It is a multi-subunit enzyme complex that couples the transfer of electrons from cytochrome c to molecular oxygen and contributes to a proton electrochemical gradient across the inner mitochondrial membrane. The complex consists of 13 mitochondrial- and nuclear-encoded subunits. The mitochondrially-encoded subunits perform the electron transfer and proton pumping activities. The functions of the nuclear-encoded subunits are unknown but they may play a role in the regulation and assembly of the complex. This gene encodes the nuclear-encoded subunit Vb of the human mitochondrial respiratory chain enzyme. [provided by RefSeq, Jul 2008] (NCBI Entrez Gene Database, 1329)

Link: https://ncbi.nlm.nih.gov/gene/1329
Set type: gene perturbation
Association: gene-gene associations by differential expression of gene A following perturbation of gene B
Measurement: gene expression by L1000 assay

Increased expression (250):
IKZF1, E2F2, TENT5A, PTGS2, NRN1, OXA1L, FCGBP, CRISP3, ITM2A, RNASE2, AQP1, RGS5, IGFBP5, F13A1, CX3CR1, BLTP2, CP, COL15A1, CEBPA, PCNA, MNDA, LIMCH1, HOPX, MGP, SNAP25,
FGL2, DNAJA3, RNASE3, LOX, DPYD, NFATC3, SMARCA1, A2M, MPO, ADARB1, XPO7, GPX3, RBL2, NBPF10, LMO2, CD14, INSM1, DMD, FYB1, SUMO3, SLC25A6, ALOX5AP, APEX1, COL4A5, IMPA2,
MAPK13, FBXW2, OLFM1, CITED2, KIF20A, FASN, BCLAF1, ST18, SORL1, SETBP1, TCIM, BEX1, PFKL, IARS2, STOM, NSD2, APLP2, STMN2, CDA, NFIB, LANCL1, GSTM3, PPA2, CD93, MTUS1,
BTBD3, NCALD, HLTF, MTARC1, TRMT5, DEPP1, RPL10, P4HB, DCLK1, S100A12, MFAP4, DHDDS, CROCCP2, ADGRF5, S100A9, MS4A3, CFH, CD302, PRKDC, USP48, PDHA1, KANK2, NBEA, DPAGT1, CA9,
UCP2, HUWE1, HHEX, ARHGAP29, CBX1, KLK11, IVNS1ABP, XK, CPS1, KLHL23, RNASE1, ENO2, CS, MYH11, MS4A6A, ID2, PROM1, EPAS1, LYZ, ARL4A, NQO2, PNN, STEAP3, DHRS3, HGF,
EHBP1, ADCY1, HSPG2, GNAQ, APOA2, CSE1L, CFD, ITPR1, SAP30, TAL1, C3, PHIP, FLOT2, DHFR, RELN, BDNF, POLA1, DPYSL3, LAMA4, GABRE, HIPK1, CD36, RBBP4, CXCL9, NID2,
BCL2, ACACA, NELL1, CLC, ELANE, THSD7A, GALC, CANX, SUPT16H, LY75, COL1A2, ABCA8, SRPK1, RERE, TSEN2, PAX6, AGTR1, STC1, DLG5, LAMA2, GSE1, B3GALNT1, ITGB2, CHGB, STX16,
LMO3, GOLGA8H, TOX3, NME4, GUCY1B1, CTSC, C7, RNASE6, MAP1B, CDKN2C, AZU1, SCD5, TMEM230, ARID1A, GPI, LEPR, LBR, SLC4A4, H2AX, SLC6A3, PBX1, PRDX4, LRPPRC, NCOA6, CST3,
RASA4, NUP43, CPD, HSD17B11, CYBA, TGFBR2, GOLGA8A, GINS1, SMC1A, NDP, CLEC5A, PLCB4, FCER1G, MLEC, PER3, PHKA2, SLIT2, PHF10, TNS1, LRP8, RAD51C, ZWINT, NFASC, PCOLCE2, AOC3,
MRPS2, EGLN3, SRM, RACGAP1, SLC25A5, TYROBP, HMGB3, ECHDC1, DYNC1H1, P2RY13, IGFBP1, ASRGL1, DEFB1, SET, ADAM28, CYP26B1, UBR4, CPE, ANXA3, ANOS1, SMYD2, PRC1, MAN1C1, MAPK14, ANGPT1

Decreased expression (250):
DIPK1A, STK10, ISG20, IGFBP2, CD9, MME, IFI6, ST6GALNAC2, ARPP19, CDKN1A, TNNT1, SLC1A1, POU2AF1, MT1E, MAMLD1, MT1F, MMP1, MT1X, RUBCNL, RRAS2, GPR137B, ACP5, CCN2, WASHC4, TCL1A,
CD81, PRR7, MMP7, CD52, OSBPL10, H2AC6, LTB, TMEM158, NAT1, BLNK, RELB, HMGCS2, FKBP11, IFI27, GPNMB, TMEM14A, IFITM3, IRF7, PELI1, ITM2C, PEG10, H2BC5, MT1H, SERPINE2, JCHAIN,
GOLT1B, SPINK1, KRT5, ATP2B1, PAPSS2, F12, IFIT3, BTG1, FADS3, CLIC5, CXCL13, EVI2A, MT1G, MT1HL1, ECM1, CHST15, CD79B, CCL20, S100A10, IKBKE, LMCD1, SLC67A1, ZHX2, SIRT3, SWAP70,
IFI35, OPTN, GSTA1, IFIT1, KRT14, IFITM2, OASL, PLEKHM1, IRF9, EXT1, DAXX, TCEAL9, SNAI2, CEMIP, PHLDA2, BIN1, THBS2, H2BC12, LAMC2, RAB8B, CYP1B1, ADGRG2, EDN1, UBE2L6, RRAGD,
ZFP36L1, H1-0, BEX3, CCNA2, SLC12A2, MYO5A, SLC39A8, ALOX5, C3orf52, INPP4B, IFI16, RIGI, PTPRD, TGFA, BAMBI, CRABP2, MMP10, PDZK1, CHP1, NBL1, DUSP5, ANKRD10, HSPA2, ST3GAL5, GSTP1,
CLDND1, SEL1L3, ADAM19, VPREB3, OSBPL8, CRYAB, EDEM1, MYL1, EIF5A, DNAJB9, MAL, INHBA, MT2A, MAP4K4, MICB, RIPOR2, MMP12, PPP1R16B, HSPA1A, P3H2, TPBG, STK26, ALCAM, LUM, MS4A1,
CORO1C, CD59, IFIT5, SP100, HOXC6, HERC5, FHL2, TNNI2, SCGB2A1, MB, IL1B, MMP11, ZNF586, KLHL41, SPON1, GABRP, SERPINA1, IL7R, CYP27B1, ISG15, SGK1, LYN, SLC38A1, TIAM1, CD19,
MX1, ANO3, TIMM22, MZB1, NEDD9, CLMN, VPS4B, IFITM1, ALDOB, IPO13, SMAD3, ZMAT3, THBS1, FGFR4, NPC2, GBA1LP, TKTL1, PHLDA1, ARMCX3, PARP12, LAMB3, HSPB1, CAPN6, HLA-F, TFPI2,
GM2A, FOS, DERL2, PDZK1IP1, CDK17, PLEKHF1, BIRC3, KLF2, SERPINB5, CD79A, MXRA7, EMP3, PIK3CA, EGFL6, RAB29, BACH1, TBC1D9, CKM, SDC1, HLA-B, CASP8, HSPH1, EIF5B, EPHB3, HPSE,
USP18, TRIM21, IL1A, RALA, BRINP3, SERPINB8, VNN1, TUBB2B, ZNF267, OAS2, ATP6V1D, SOCS2, DNM3, PRAME, LMAN2, SLC7A11, GPM6B, ESR1, USP7, LY96, ABHD6, IFNGR1, RTP4, TTN, SERPINA5
